CPC007 HT29 6H-k784-3187-10.0
Homo sapiens, Enrichr library LINCS L1000 Chem Pert

Set type: genes differentially expressed after treatment with a drug or compound
Resource: https://clue.io/

Up-regulated or higher (172):
MPIG6B, EP300, JPT2, APOE, NABP1, UBE2C, C1QA, HEBP1, GTF2H3, HLF, PKP3, VWA7, POLD4, CLN3, RBMX, BTN3A3, POU5F1P4, TLCD3A, ARHGAP28, DNASE1L1, GPR107, BTNL2, HIGD1B, SYK, CFH,
ALDOB, UBQLN2, NUSAP1, IGHM, PPCDC, APEH, ARHGAP22, AK2, ARHGEF15, PHKB, REG1CP, CACNG4, FBL, CACNG5, MIA2, PAPPA2, HSP90B1, PMM2, DPYSL3, HNRNPAB, AQP1, ADH5, EN1, CLN8, CD86,
DGCR11, LOXL1, EPHA3, KIRREL1, BCLAF1, DICER1, ARHGAP35, HOXA1, PHGDH, AKR1B1, SH3BP5, APBB1, CCHCR1, ALDH3A1, CD81, AP2S1, TBC1D1, ASRGL1, SZRD1, AASS, COL1A1, CREB1, CNPY2, MELK, EMC7,
CEP76, BNC2, MNAT1, XYLB, AKAP8L, CCKAR, CR2, ESR1, ANKRD12, C5, HEMK1, CRBN, CD44, NREP, CTBP1, FNBP1, NFATC3, DVL1, CNTN1, DUSP5, HSD17B11, OR10H2, HSPH1, AP1M2, CCL25,
ARHGEF3, FZD3, GTPBP1, ARHGAP33, VAV3, BRD3OS, RAC2, ATXN2L, DNAI2, FOXC2, PTK2B, GPR22, DDX18, ARHGAP19, UTP14A, PTMA, ZNF586, CYLD, EPOR, HOMER2, CAPZA2, CEP72, NOTCH1, ERGIC3, ARL6IP1,
GYS1, COL10A1, CHMP1B, CLDN7, HYMAI, ARID5B, HNF4G, CCR9, LAP3, BATF, CDHR1, ATP1A1, ERLIN1, RITA1, ITPR1, CGGBP1, PRKAG2, CCR3, REEP5, ABCA4, DSG2, ENSA, HIGD2A, FOXJ2, CDC40,
LOXL3, CACYBP, COL11A2, BSPRY, GABRB3, ACSF2, CPD, CEP68, ATP11A, C11orf71, PLCE1, SORBS3, SMC1A, HLTF, C11ORF48, ANKRA2, EML3, KLHL21, HNRNPM, FAM149B1, TMEM258, LDB1

Down-regulated or lower (68):
- TAT (tyrosine aminotransferase)
- LPGAT1 (lysophosphatidylglycerol acyltransferase 1)
- ASB1 (ankyrin repeat and SOCS box containing 1)
- CHL1 (cell adhesion molecule L1 like)
- LRRC15 (leucine rich repeat containing 15)
- OXCT1 (3-oxoacid CoA-transferase 1)
- CTTN (cortactin)
- JADE2 (jade family PHD finger 2)
- DYNLT3 (dynein light chain Tctex-type 3)
- RECK (reversion inducing cysteine rich protein with kazal motifs)
- YRDC (yrdC N6-threonylcarbamoyltransferase domain containing)
- PLCB3 (phospholipase C beta 3)
- CA4 (carbonic anhydrase 4)
- HROB (homologous recombination factor with OB-fold)
- PIK3R4 (phosphoinositide-3-kinase regulatory subunit 4)
- TMCO1 (transmembrane and coiled-coil domains 1)
- ACTB (actin beta)
- H2AC8 (H2A clustered histone 8)
- COPB2 (coat protein complex I subunit beta 2)
- KIAA0319L (KIAA0319 like)
- HTR3A (5-hydroxytryptamine receptor 3A)
- DDX3X (DEAD-box helicase 3 X-linked)
- CRYZ (crystallin zeta)
- ARL1 (ARF like GTPase 1)
- ATP9A (ATPase phospholipid transporting 9A)
- CYP11A1 (cytochrome P450 family 11 subfamily A member 1)
- PDE4DIP (phosphodiesterase 4D interacting protein)
- DAXX (death domain associated protein)
- ATP6V1D (ATPase H+ transporting V1 subunit D)
- DCSTAMP (dendrocyte expressed seven transmembrane protein)
- KAZN (kazrin, periplakin interacting protein)
- C2CD2 (C2 calcium dependent domain containing 2)
- PLEKHH3 (pleckstrin homology, MyTH4 and FERM domain containing H3)
- BLOC1S1 (biogenesis of lysosomal organelles complex 1 subunit 1)
- BHMT2 (betaine--homocysteine S-methyltransferase 2)
- BNIP3L (BCL2 interacting protein 3 like)
- FCER2 (Fc epsilon receptor II)
- NRSN2 (neurensin 2)
- EYA2 (EYA transcriptional coactivator and phosphatase 2)
- HDAC6 (histone deacetylase 6)
- CD86 (CD86 molecule)
- TEAD3 (TEA domain transcription factor 3)
- SATB1 (SATB homeobox 1)
- DUSP7 (dual specificity phosphatase 7)
- CPNE3 (copine 3)
- DYNLL1 (dynein light chain LC8-type 1)
- ADK (adenosine kinase)
- RPN1 (ribophorin I)
- NRTN (neurturin)
- PCM1 (pericentriolar material 1)
- SKIC2 (SKI2 subunit of superkiller complex)
- EIF1 (eukaryotic translation initiation factor 1)
- MTCL1 (microtubule crosslinking factor 1)
- DCAF16 (DDB1 and CUL4 associated factor 16)
- ADAR (adenosine deaminase RNA specific)
- BCAR3 (BCAR3 adaptor protein, NSP family member)
- EBP (EBP cholestenol delta-isomerase)
- STAT5B (signal transducer and activator of transcription 5B)
- HBB (hemoglobin subunit beta)
- ACOT7 (acyl-CoA thioesterase 7)
- DTNB (dystrobrevin beta)
- ARHGAP33 (Rho GTPase activating protein 33)
- GGA1 (golgi associated, gamma adaptin ear containing, ARF binding protein 1)
- MAPKAPK2 (MAPK activated protein kinase 2)
- COPS7B (COP9 signalosome subunit 7B)
- NUS1P3 (NUS1 pseudogene 3)
- NRP1 (neuropilin 1)
- HGSNAT (heparan-alpha-glucosaminide N-acetyltransferase)
